Organism: Homo sapiens
Source: BioGRID ORCS
Library: CRISPRn Targeted Chromatin Regulator Library (Bernstein, 2021) (CRISPRn, knockout, Cas9)
Format: Pool, negative selection
Genes scored: 1057
Analysis: STARS
Hit criterion: Score.2 (p-Value) < 0.05
Study: Griffin GK (2021), PMID 33953401

Hits (145):
- PTPN2 (protein tyrosine phosphatase non-receptor type 2): STARS Score 16.3
- MAP3K7 (mitogen-activated protein kinase kinase kinase 7): STARS Score 9.81
- H2-T23: STARS Score 9.54
- UBR5 (ubiquitin protein ligase E3 component n-recognin 5): STARS Score 8.94
- EED (embryonic ectoderm development): STARS Score 7.58
- PRMT7 (protein arginine methyltransferase 7): STARS Score 7.35
- ASF1A (anti-silencing function 1A histone chaperone): STARS Score 7
- UBE2D3 (ubiquitin conjugating enzyme E2 D3): STARS Score 6.99
- SETDB1 (SET domain bifurcated histone lysine methyltransferase 1): STARS Score 6.84
- SGF29 (SAGA complex associated factor 29): STARS Score 6.52
- PCGF1 (polycomb group ring finger 1): STARS Score 6.25
- Gm20716: STARS Score 5.94
- ADNP (activity dependent neuroprotector homeobox): STARS Score 5.94
- PAF1 (PAF1 component of Paf1/RNA polymerase II complex): STARS Score 5.88
- EP300 (EP300 lysine acetyltransferase): STARS Score 5.43
- EZH2 (enhancer of zeste 2 polycomb repressive complex 2 subunit): STARS Score 5.28
- H3C15 (H3 clustered histone 15): STARS Score 4.98
- H3C14 (H3 clustered histone 14): STARS Score 4.98
- H3C13 (H3 clustered histone 13): STARS Score 4.98
- ADAR (adenosine deaminase RNA specific): STARS Score 4.6
- KDM1A (lysine demethylase 1A): STARS Score 4.3
- UHRF1 (ubiquitin like with PHD and ring finger domains 1): STARS Score 4.07
- PPP4R3A (protein phosphatase 4 regulatory subunit 3A): STARS Score 4.06
- TAF6L (TATA-box binding protein associated factor 6 like): STARS Score 3.94
- CDYL (chromodomain Y like): STARS Score 3.94
- YTHDF2 (YTH N6-methyladenosine RNA binding protein F2): STARS Score 3.85
- RBBP4 (RB binding protein 4, chromatin remodeling factor): STARS Score 3.81
- PHF20L1 (PHD finger protein 20 like 1): STARS Score 3.73
- ANP32B (acidic nuclear phosphoprotein 32 family member B): STARS Score 3.65
- PBRM1 (polybromo 1): STARS Score 3.59
- JAK2 (Janus kinase 2): STARS Score 3.53
- BRD1 (bromodomain containing 1): STARS Score 3.48
- ACTR6 (actin related protein 6): STARS Score 3.39
- H3C7 (H3 clustered histone 7): STARS Score 3.33
- TRIM28 (tripartite motif containing 28): STARS Score 3.31
- DIDO1 (death inducer-obliterator 1): STARS Score 3.27
- BRD7 (bromodomain containing 7): STARS Score 3.24
- RAD51 (RAD51 recombinase): STARS Score 3.24
- CDK2 (cyclin dependent kinase 2): STARS Score 3.2
- DEK (DEK proto-oncogene): STARS Score 3.12
- DDX51 (DEAD-box helicase 51): STARS Score 3.12
- H1-3 (H1.3 linker histone, cluster member): STARS Score 2.98
- BCOR (BCL6 corepressor): STARS Score 2.95
- DDX42 (DEAD-box helicase 42): STARS Score 2.93
- HIRA (histone cell cycle regulator): STARS Score 2.85
- INTS12 (integrator complex subunit 12): STARS Score 2.84
- DDX17 (DEAD-box helicase 17): STARS Score 2.83
- VIRMA (vir like m6A methyltransferase associated): STARS Score 2.83
- RNF40 (ring finger protein 40): STARS Score 2.82
- TADA2B (transcriptional adaptor 2B): STARS Score 2.8
- DNMT1 (DNA methyltransferase 1): STARS Score 2.79
- SF3B3 (splicing factor 3b subunit 3): STARS Score 2.78
- KAT5 (lysine acetyltransferase 5): STARS Score 2.78
- H3C10 (H3 clustered histone 10): STARS Score 2.77
- EHMT2 (euchromatic histone lysine methyltransferase 2): STARS Score 2.77
- CHD1 (chromodomain helicase DNA binding protein 1): STARS Score 2.75
- MTA2 (metastasis associated 1 family member 2): STARS Score 2.75
- MSL1 (MSL complex subunit 1): STARS Score 2.75
- CHUK (component of inhibitor of nuclear factor kappa B kinase complex): STARS Score 2.74
- Hist1h2bp: STARS Score 2.73
- CXXC1 (CXXC finger protein 1): STARS Score 2.72
- BRD9 (bromodomain containing 9): STARS Score 2.7
- CREBBP (CREB binding lysine acetyltransferase): STARS Score 2.7
- NSL1 (NSL1 component of MIS12 kinetochore complex): STARS Score 2.69
- MBD3 (methyl-CpG binding domain protein 3): STARS Score 2.64
- TADA1 (transcriptional adaptor 1): STARS Score 2.64
- MSL3 (MSL complex subunit 3): STARS Score 2.63
- KDM5A (lysine demethylase 5A): STARS Score 2.63
- BRPF1 (bromodomain and PHD finger containing 1): STARS Score 2.62
- H2BC9 (H2B clustered histone 9): STARS Score 2.55
- RNF2 (ring finger protein 2): STARS Score 2.55
- H2AX (H2A.X variant histone): STARS Score 2.55
- MEN1 (menin 1): STARS Score 2.53
- KAT7 (lysine acetyltransferase 7): STARS Score 2.52
- NUDT21 (nudix hydrolase 21): STARS Score 2.52
- SETD2 (SET domain containing 2, histone lysine methyltransferase): STARS Score 2.5
- H3C1 (H3 clustered histone 1): STARS Score 2.48
- H3C8 (H3 clustered histone 8): STARS Score 2.47
- RCOR1 (REST corepressor 1): STARS Score 2.46
- VPS72 (vacuolar protein sorting 72 homolog): STARS Score 2.41
- SUV39H1 (SUV39H1 histone lysine methyltransferase): STARS Score 2.38
- Gm8930: STARS Score 2.38
- MTA1 (metastasis associated 1): STARS Score 2.37
- L3MBTL3 (L3MBTL histone methyl-lysine binding protein 3): STARS Score 2.33
- GATAD2A (GATA zinc finger domain containing 2A): STARS Score 2.33
- H3C3 (H3 clustered histone 3): STARS Score 2.32
- VRK1 (VRK serine/threonine kinase 1): STARS Score 2.32
- H4f16: STARS Score 2.32
- BRWD3 (bromodomain and WD repeat domain containing 3): STARS Score 2.31
- HDAC8 (histone deacetylase 8): STARS Score 2.3
- KDM5C (lysine demethylase 5C): STARS Score 2.3
- NAT10 (N-acetyltransferase 10): STARS Score 2.29
- POLE3 (DNA polymerase epsilon 3, accessory subunit): STARS Score 2.28
- MBTD1 (mbt domain containing 1): STARS Score 2.28
- UBR7 (ubiquitin protein ligase E3 component n-recognin 7): STARS Score 2.27
- Hist1h2ap: STARS Score 2.26
- Hist1h2ao: STARS Score 2.26
- INO80B (INO80 complex subunit B): STARS Score 2.25
- CUL5 (cullin 5): STARS Score 2.23
- RARA (retinoic acid receptor alpha): STARS Score 2.21
- PPP2CA (protein phosphatase 2 catalytic subunit alpha): STARS Score 2.21
- PAXIP1 (PAX interacting protein 1): STARS Score 2.18
- H2BC14 (H2B clustered histone 14): STARS Score 2.17
- TRIM33 (tripartite motif containing 33): STARS Score 2.17
- SUZ12 (SUZ12 polycomb repressive complex 2 subunit): STARS Score 2.15
- H2AC12 (H2A clustered histone 12): STARS Score 2.14
- YEATS4 (YEATS domain containing 4): STARS Score 2.14
- MPHOSPH8 (M-phase phosphoprotein 8): STARS Score 2.14
- DDX47 (DEAD-box helicase 47): STARS Score 2.12
- GATAD2B (GATA zinc finger domain containing 2B): STARS Score 2.11
- H3C11 (H3 clustered histone 11): STARS Score 2.1
- H2BC11 (H2B clustered histone 11): STARS Score 2.08
- DR1 (down-regulator of transcription 1): STARS Score 2.07
- MSH6 (mutS homolog 6): STARS Score 2.06
- TADA3 (transcriptional adaptor 3): STARS Score 2.05
- EIF4A1 (eukaryotic translation initiation factor 4A1): STARS Score 2.05
- SFMBT1 (Scm like with four mbt domains 1): STARS Score 2.05
- UBE2N (ubiquitin conjugating enzyme E2 N): STARS Score 2.03
- H2BC4 (H2B clustered histone 4): STARS Score 2.03
- YTHDF3 (YTH N6-methyladenosine RNA binding protein F3): STARS Score 2.03
- RUVBL1 (RuvB like AAA ATPase 1): STARS Score 2.03
- GTF3C4 (general transcription factor IIIC subunit 4): STARS Score 2.01
- EIF4A2 (eukaryotic translation initiation factor 4A2): STARS Score 2.01
- PADI3 (peptidyl arginine deiminase 3): STARS Score 2
- PHF23 (PHD finger protein 23): STARS Score 2
- Morc2a: STARS Score 2
- METTL15 (methyltransferase 15, mitochondrial 12S rRNA N4-cytidine): STARS Score 1.99
- EIF4A3 (eukaryotic translation initiation factor 4A3): STARS Score 1.99
- H2AC13 (H2A clustered histone 13): STARS Score 1.97
- POGZ (pogo transposable element derived with ZNF domain): STARS Score 1.96
- BAHD1 (bromo adjacent homology domain containing 1): STARS Score 1.96
- SMC3 (structural maintenance of chromosomes 3): STARS Score 1.96
- HDAC2 (histone deacetylase 2): STARS Score 1.95
- H2BC8 (H2B clustered histone 8): STARS Score 1.95
- SETD1B (SET domain containing 1B, histone lysine methyltransferase): STARS Score 1.94
- SPEN (spen family transcriptional repressor): STARS Score 1.93
- H3C2 (H3 clustered histone 2): STARS Score 1.92
- MAZ (MYC associated zinc finger protein): STARS Score 1.91
- SETD3 (SET domain containing 3, actin N3(tau)-histidine methyltransferase): STARS Score 1.9
- EXOSC4 (exosome component 4): STARS Score 1.89
- Zfp687: STARS Score 1.89
- RPS6KA5 (ribosomal protein S6 kinase A5): STARS Score 1.82
- H1f8: STARS Score 1.82
- SETD5 (SET domain containing 5): STARS Score 1.82
- EHMT1 (euchromatic histone lysine methyltransferase 1): STARS Score 1.81

Screen: Tumor cell response to immune checkpoint blockade in B16-F10, Immunotherapy (GVAX + PD-1 blockade)
Authors triggered immune checkpoint blockade (ICB) by GVAX and PD-1 blockade and looked for genes whose KO sensitized (decreased proliferation) of tumor cells in response to ICB.
Cells: B16-F10 (Melanoma Cell Line)
Setup: Implantation to Mouse Model, 15 Days, Immunotherapy (GVAX + PD-1 blockade)
Phenotype: tumorigenicity
